# Pkd1F Hoxb7-Cre Mice Pkd2F GSE86507 1

Organism: Mus musculus
Source: Enrichr library RNAseq Automatic GEO Signatures Mouse
Set type: genes differentially expressed between conditions of a GEO RNA-seq study

Up-regulated or higher (250):
2310022B05Rik, A2m, Aars1, Abracl, Acta2, Actc1, Actn1, Akt1, Aldh18a1, Aldh1a1, Amd2, Apobec3, Arf4, Arl2bp, Armcx2, Arpc1a, Arpin, Artn, Asns, B3gnt5, B4galnt1, B4galt2, Bex1, Bex4, Bglap3,
Bmp8b, Bnipl, Bok, Btc, Cap2, Cars1, Ccdc102a, Ccdc86, Cd276, Cdc123, Cdh3, Celf2, Cenpt, Cetn3, Cfl1, Chmp2b, Chpf, Ckap4, Cldn3, Cldn4, Cnn1, Cnn2, Cnn3, Cntfr, Col11a1,
Coro1c, Ctdp1, Ctps1, Ctxn1, Cyb5r1, Dact3, Dbn1, Dbr1, Dennd2a, Dnajc2, Dstn, Dusp2, Efhd2, Egr1, Eif1a, Emp1, Erfe, Ergic1, Esrp1, Ethe1, Fam3c, Fam3d, Fblim1, Fbxl22, Fgf18,
Fjx1, Fkbp10, Fkbp1a, Flnc, Foxp4, Fxyd3, Garem2, Gars1, Get1, Gjb3, Gm10177, Gng10, Golga7, Golt1b, Gorasp2, Gpr27, Gpsm1, Hdac3, Hkdc1, Hnrnpab, Ier2, Ier3ip1, Ifnlr1, Ifrd1, Igfbp2,
Igsf3, Insyn1, Itga5, Jpt1, Kdelr2, Klf16, Klrg2, Krt18, Krt19, Krt80, Lamb3, Lgals7, LHFP, Limk2, Lix1l, Lmna, Lrrc31, Lrrc42, Lrrc59, Lsr, Lysmd2, Macc1, Magoh, Mal2, Marchf5,
Mast2, Lpcat4, Mdfi, Megf6, Mfap4, Mfsd2a, Mical1, Mkrn2os, Mphosph6, Mtap, Myadm, Myo18b, Nans, Nectin2, Nek6, Nelfe, Nkd1, Nkd2, Ntrk2, Nxn, P3h3, Pcyt1b, Pdlim1, Pdlim7, Pdpn,
Pdzrn3, Penk, Pfn1, Pgm1, Pheta2, Pim1, Pkmyt1, Plet1, Plp2, Pmaip1, Poc1b, Pole4, Ppp1r13l, Praf2, Prickle1, Prmt2ip, Prr7, Prss22, Psma1, Ptgfrn, Ptgr1, Ptprq, Pygo2, R3hcc1, Rab15,
Rab44, Raet1d, Rasd2, Rbm28, Rbpms, Rccd1, Rfx2, Rgs8, Rhoj, Ripk3, Rnd3, Rnf138, Ror2, Rpp30, Rras2, Runx1, Rwdd1, Ryk, S100a14, S100a6, Sbspon, Sdc1, Selenon, Septin2, Septin5,
Septin7, Serpinf1, Siral2, Slc25a24, Smap1, Snapc2, Snrpd1, Sprr2g, Spsb1, Sting1, Stk33, Stx1a, Styk1, Sulf1, Tacstd2, Tagln, Tamm41, Tceal5, Tcf7, Tgfb2, Tgfb3, Tgfbi, Thoc6, Thy1, Timp1,
Tmem121, Tmem98, Tnfrsf10b, Tpbg, Tpm1, Tpm2, Tpm4, Ttc39a, Tuba1a, Tubb6, Twist1, Txnl1, Tyro3, Ube2e3, Ube2v2, Ube2z, Uchl3, Unc119, Uxs1, Vopp1, Vwa2, Wnt7b, Zbtb42, Zfp593, Zyx

Down-regulated or lower (250):
Zim1, Stc1, Ackr5, Dcst1, Gprin3, Epha3, Ppargc1a, Atp6v1c2, Kyat1, Adhfe1, Ly6c2, Rdh1, Sdha, Gm12258, Plekhg1, Eps8, Wdr13, Nceh1, Tmem243, Prr35, Osbpl8, Acadm, Fgd5, Smcr8, Papln,
Adora3, Acox2, Nhs, Tbcel, Marchf6, Gramd1b, Nlrc3, Slc37a4, Dip2c, Gm42785, Kcnc3, Acadsb, Tmem72, Aadat, Rps13-ps4, Gpr155, Fam13a, Stard4, Cyyr1, AI464131, Rasgrp2, Dnajb14, Gzf1, Ppp1r16b, 4933411K16Rik,
Myo3b, Ankrd34b, Ca8, Nsg2, Ncoa7, Rwdd2b, Ccdc180, Gm11541, Ezh1, Cpeb4, Srcin1, Muc3a, Ccl25, Slfn5, Tie1, Golga4, Slc22a30, Zfp398, Vstm2a, Vwa3a, Acp6, Creg2, Trim43a, Shank2, Prkn,
Efcab6, Tcim, Dmxl1, Hao2, Egf, Kmt5b, Lrp6, Slc12a6, 6430548M08Rik, Fzd4, Tnfrsf26, Tmx2, Cxcl12, Slc35d1, Abhd18, Arhgap18, Slc38a5, Kap, Tldc2, Aqp11, Tnfrsf11a, Tnfrsf18, Itpr1, Fam107a, Pfkfb2,
Ube3a, Sirt3, Aqp7, Tent5a, Atp13a4, Ipcef1, Tnrc6b, Map3k13, Etnk1, Lyrm1, Gk5, Gm5113, Osbpl6, Zfp870, Zfp970, Spata17, Tle2, Acot8, Sypl2, Mccc2, Slc4a5, Fign, Aqp3, Xpr1, Trim2,
Cr2, Dst, Ceacam1, Tmem163, Rdh16, Arhgap26, Ppt1, Ptprc, Sh2d4b, Fgd4, Nova2, Mtcp1, Cgnl1, Mcf2l, Ajap1, GM10025, Dzank1, Atosa, Arfgef2, Cmbl, Slc23a1, Sned1, Aldh1l1, Cobll1, Hepacam2,
Ufsp1, Cacna1e, Vps13d, Lamc3, Mims1, Sspo, Gm43960, Dhtkd1, Tmem278, Slc25a51, Neu2, Arhgef3, Ndst4, Phkg1, D630044L22Rik, Insr, Spr-ps1, Deptor, Ptprb, Plppr4, Arhgef15, Sema3d, Acss2, Zfp174, Tent5c,
Ss18l1, Zbtb20, Lpin1, Ca14, Pygm, Chil4, Fam243, Lrrk2, H4c16, Mbd5, Gm10134, Nhlrc4, Zkscan1, Mccc1, Rasgef1a, Hyal3, Gpm6a, Castor2, Uqcc1, Plcg2, Plxna4, Zfp866, Gabrg1, Gm9403, Plxdc2,
Mxd4, GM45233, Kif21a, Kbtbd11, Zhx3, Atg2b, Mylip, RP24-156K15.2, Lyrm9, Fndc8, Slc6a15, Rnf6, Ebf1, Cflar, Nat8f1, Ubr1, Wnk4, Zbtb46, Spata33, Sepsecs, Pik3r1, Plpbp, Tmem169, Ache, Cracr2a,
Zzef1, Hspa12a, Agtr1a, Nbr1, Col6a5, Yipf6, Snrk, Stk32b, Fam234b, Ivd, Rufy3, Fyco1, Rs1, Tanc2, Cd93, Hecw2, Rnf152, Zfp882, Astn1, Ganc, Ugt1a6b, BC023829, Slitrk6, Rasgrp3, Lifr

Study: GSE86507
